# Furosemide_HepG2/C3A

Organism: Homo sapiens
Source: Harmonizome dataset Tahoe Therapeutics Tahoe 100M Perturbation Atlas
Set type: drug perturbation
Association: gene-drug perturbation associations by differential expression of gene following drug perturbation
Measurement: gene expression by RNA-seq

Furosemide perturbation in HepG2/C3A cell line (Tahoe Therapeutics)

Increased expression (100):
SERPINA1, IGFBP1, C3, SAMD4A, PLCB1, ITGA2, SVIL, IGF2, VEGFA, SPTBN1, DSPP, FN1, MT2A, SERPINE1, FAT1, APOB, SMAD3, ATXN1, SPATS2L, BNIP3, RPS12, HIVEP2, RPL37A, AHNAK, AFDN,
INTS6, DHRS2, MYH9, EEF1A1, NKD1, DCBLD2, RERE, RALGAPA2, PPARD, MACF1, TNS1, ANKRD1, EIF4G2, CRIM1, LRRTM4, ITGB5, MBNL2, PLEC, DNAH17, ERRFI1, FTH1, ABTB2, ENO1, DOCK4, AGAP1,
ITPR2, EEF2, CCN2, SEPTIN9, DOCK5, SLC2A3, NEDD9, WWTR1, ABTB3, SHB, PDLIM5, PKP4, TBC1D22A, CHST15, ZMIZ1, HS2ST1, APLP2, PRELID2, ADARB1, SF3B1, TRIO, CTSB, GPAM, RAD51B, SNTB1,
NEDD4L, SRRM2, SORL1, BCL2L1, TBC1D8, LRMDA, CEMIP2, ACSL5, FLNA, PACSIN2, ATF7IP2, TGFBR2, ASAP1, SPSB1, YAP1, NFE2L1, ANKRD11, GBE1, RPL28, SBF2, HNRNPA2B1, AHR, ERN1, JAG1, TNFSF14

Decreased expression (100):
- AKAP12 (A-kinase anchoring protein 12)
- GPC3 (glypican 3)
- TMSB10 (thymosin beta 10)
- APOA2 (apolipoprotein A2)
- TPT1 (tumor protein, translationally-controlled 1)
- PLIN2 (perilipin 2)
- TM4SF1 (transmembrane 4 L six family member 1)
- SLC38A2 (solute carrier family 38 member 2)
- VCL (vinculin)
- HMGA1 (high mobility group AT-hook 1)
- SCD (stearoyl-CoA desaturase)
- RPS24 (ribosomal protein S24)
- CP (ceruloplasmin)
- FTL (ferritin light chain)
- RPLP1 (ribosomal protein lateral stalk subunit P1)
- ASPH (aspartate beta-hydroxylase)
- TMEM123 (transmembrane protein 123)
- EHBP1 (EH domain binding protein 1)
- ACSL4 (acyl-CoA synthetase long chain family member 4)
- NPR2 (natriuretic peptide receptor 2)
- ZMYND8 (zinc finger MYND-type containing 8)
- TPM4 (tropomyosin 4)
- AHSG (alpha 2-HS glycoprotein)
- APOE (apolipoprotein E)
- GMDS (GDP-mannose 4,6-dehydratase)
- TRIM26 (tripartite motif containing 26)
- GNAS (GNAS complex locus)
- RPLP0 (ribosomal protein lateral stalk subunit P0)
- FNDC3B (fibronectin type III domain containing 3B)
- PERP (p53 apoptosis effector related to PMP22)
- LYZ (lysozyme)
- TFPI (tissue factor pathway inhibitor)
- ZBTB20 (zinc finger and BTB domain containing 20)
- DLC1 (DLC1 Rho GTPase activating protein)
- EML4 (EMAP like 4)
- RPS6 (ribosomal protein S6)
- AMBP (alpha-1-microglobulin/bikunin precursor)
- MARCKS (myristoylated alanine rich protein kinase C substrate)
- RBM25 (RNA binding motif protein 25)
- ITGAV (integrin subunit alpha V)
- LDHA (lactate dehydrogenase A)
- RPL34 (ribosomal protein L34)
- NPAS2 (neuronal PAS domain protein 2)
- PTCHD4 (patched domain containing 4)
- HSPD1 (heat shock protein family D (Hsp60) member 1)
- VPS54 (VPS54 subunit of GARP complex)
- EGR1 (early growth response 1)
- HMGA2 (high mobility group AT-hook 2)
- RBM39 (RNA binding motif protein 39)
- STAT1 (signal transducer and activator of transcription 1)
- EIF2AK2 (eukaryotic translation initiation factor 2 alpha kinase 2)
- PEG3 (paternally expressed 3)
- MIDN (midnolin)
- ITIH2 (inter-alpha-trypsin inhibitor heavy chain 2)
- SCN9A (sodium voltage-gated channel alpha subunit 9)
- RPS21 (ribosomal protein S21)
- PTMA (prothymosin alpha)
- HSP90AA1 (heat shock protein 90 alpha family class A member 1)
- PNRC1 (proline rich nuclear receptor coactivator 1)
- PLA2G2A (phospholipase A2 group IIA)
- STAU1 (staufen double-stranded RNA binding protein 1)
- RPL11 (ribosomal protein L11)
- SOX4 (SRY-box transcription factor 4)
- VDAC1 (voltage dependent anion channel 1)
- GCC2 (GRIP and coiled-coil domain containing 2)
- FILIP1L (filamin A interacting protein 1 like)
- RPL31 (ribosomal protein L31)
- SLC38A1 (solute carrier family 38 member 1)
- SESTD1 (SEC14 and spectrin domain containing 1)
- CALM2 (calmodulin 2)
- KPNB1 (karyopherin subunit beta 1)
- CKAP4 (cytoskeleton associated protein 4)
- PRRC2C (proline rich coiled-coil 2C)
- RPL12 (ribosomal protein L12)
- ERO1A (endoplasmic reticulum oxidoreductase 1 alpha)
- ROCK2 (Rho associated coiled-coil containing protein kinase 2)
- CNOT2 (CCR4-NOT transcription complex subunit 2)
- GPC6 (glypican 6)
- PARP14 (poly(ADP-ribose) polymerase family member 14)
- ATP1A4 (ATPase Na+/K+ transporting subunit alpha 4)
- RPS5 (ribosomal protein S5)
- WDR45B (WD repeat domain 45B)
- APOH (apolipoprotein H)
- RPS6KA3 (ribosomal protein S6 kinase A3)
- DNAAF9 (dynein axonemal assembly factor 9)
- IFITM1 (interferon induced transmembrane protein 1)
- RIGI (RNA sensor RIG-I)
- IRF2BP2 (interferon regulatory factor 2 binding protein 2)
- MYL12A (myosin light chain 12A)
- NPEPPS (aminopeptidase puromycin sensitive)
- EIF1 (eukaryotic translation initiation factor 1)
- TM9SF3 (transmembrane 9 superfamily member 3)
- SERPINA3 (serpin family A member 3)
- ARPC2 (actin related protein 2/3 complex subunit 2)
- LAP3 (leucine aminopeptidase 3)
- CBX3 (chromobox 3)
- YWHAB (tyrosine 3-monooxygenase/tryptophan 5-monooxygenase activation protein beta)
- IFIH1 (interferon induced with helicase C domain 1)
- S100A6 (S100 calcium binding protein A6)
- ARFGEF2 (ARF guanine nucleotide exchange factor 2)
